Set: Bazedoxifene GSE35428 mcf7:339
Species: Homo sapiens
Database: Enrichr library MCF7 Perturbations from GEO
Study: GSE35428
Set type: genes differentially expressed in MCF7 cells after a perturbation
Resource: http://www.ncbi.nlm.nih.gov/geo/

Up-regulated or higher (147):
- ABCC5 (ATP binding cassette subfamily C member 5)
- ABCG1 (ATP binding cassette subfamily G member 1)
- ADHFE1 (alcohol dehydrogenase iron containing 1)
- AHRR (aryl hydrocarbon receptor repressor)
- ALDH4A1 (aldehyde dehydrogenase 4 family member A1)
- APOD (apolipoprotein D)
- ARHGAP18 (Rho GTPase activating protein 18)
- ASB9 (ankyrin repeat and SOCS box containing 9)
- ATOSA (atos homolog A)
- ATP2B1-AS1 (ATP2B1 antisense RNA 1)
- BAK1 (BCL2 antagonist/killer 1)
- BCAR3 (BCAR3 adaptor protein, NSP family member)
- BEX4 (brain expressed X-linked 4)
- BIK (BCL2 interacting killer)
- BLNK (B cell linker)
- BMF (Bcl2 modifying factor)
- BST2 (bone marrow stromal cell antigen 2)
- BTG2 (BTG anti-proliferation factor 2)
- CALCOCO1 (calcium binding and coiled-coil domain 1)
- CAMK1D (calcium/calmodulin dependent protein kinase ID)
- CAMK2N1 (calcium/calmodulin dependent protein kinase II inhibitor 1)
- CCDC125 (coiled-coil domain containing 125)
- CCNDBP1 (cyclin D1 binding protein 1)
- CCNG2 (cyclin G2)
- CDH3 (cadherin 3)
- CDK6 (cyclin dependent kinase 6)
- CFAP206 (cilia and flagella associated protein 206)
- CMPK2 (cytidine/uridine monophosphate kinase 2)
- CORO2A (coronin 2A)
- COX19 (cytochrome c oxidase assembly factor COX19)
- CREBRF (CREB3 regulatory factor)
- CSTA (cystatin A)
- CYFIP2 (cytoplasmic FMR1 interacting protein 2)
- DDIT4 (DNA damage inducible transcript 4)
- DEGS1 (delta 4-desaturase, sphingolipid 1)
- DLX2 (distal-less homeobox 2)
- DRD1 (dopamine receptor D1)
- DUSP2 (dual specificity phosphatase 2)
- EFHD1 (EF-hand domain family member D1)
- EFNA1 (ephrin A1)
- ELF3 (E74 like ETS transcription factor 3)
- ELF5 (E74 like ETS transcription factor 5)
- ENC1 (ectodermal-neural cortex 1)
- EPB41L5 (erythrocyte membrane protein band 4.1 like 5)
- ERC2 (ELKS/RAB6-interacting/CAST family member 2)
- FAM107B (family with sequence similarity 107 member B)
- FAM110B (family with sequence similarity 110 member B)
- FAM110C (family with sequence similarity 110 member C)
- FGF13 (fibroblast growth factor 13)
- GDPD3 (glycerophosphodiester phosphodiesterase domain containing 3)
- GHR (growth hormone receptor)
- GOLT1A (golgi transport 1A)
- GPER1 (G protein-coupled estrogen receptor 1)
- GPR160 (G protein-coupled receptor 160)
- GRB14 (growth factor receptor bound protein 14)
- GRHL3 (grainyhead like transcription factor 3)
- GSAP (gamma-secretase activating protein)
- H2AC6 (H2A clustered histone 6)
- H2BC21 (H2B clustered histone 21)
- H2BC8 (H2B clustered histone 8)
- H3C10 (H3 clustered histone 10)
- HEATR5A (HEAT repeat containing 5A)
- HILPDA (hypoxia inducible lipid droplet associated)
- HOXC13 (homeobox C13)
- ID1 (inhibitor of DNA binding 1)
- ID2 (inhibitor of DNA binding 2)
- ID2B (inhibitor of DNA binding 2B (pseudogene))
- ID3 (inhibitor of DNA binding 3)
- IFI44L (interferon induced protein 44 like)
- IFIT1 (interferon induced protein with tetratricopeptide repeats 1)
- IGDCC3 (immunoglobulin superfamily DCC subclass member 3)
- IL1R1 (interleukin 1 receptor type 1)
- IQCH-AS1 (IQCH antisense RNA 1)
- JUP (junction plakoglobin)
- KIF28P (kinesin family member 28, pseudogene)
- KLHL24 (kelch like family member 24)
- KRT80 (keratin 80)
- LHFPL2 (LHFPL tetraspan subfamily member 2)
- LIMA1 (LIM domain and actin binding 1)
- LOC100129550
- LOC100506979
- LOC101926996
- LOC284379 (solute carrier family 7 member 3 pseudogene)
- LOC653602
- LYN (LYN proto-oncogene, Src family tyrosine kinase)
- MB (myoglobin)
- MID2 (midline 2)
- MKNK2 (MAPK interacting serine/threonine kinase 2)
- MME (membrane metalloendopeptidase)
- MX1 (MX dynamin like GTPase 1)
- MXD4 (MAX dimerization protein 4)
- MYO1B (myosin IB)
- N4BP3 (NEDD4 binding protein 3)
- NBEA (neurobeachin)
- NDP (norrin cystine knot growth factor NDP)
- NTN4 (netrin 4)
- NUAK1 (NUAK family kinase 1)
- PIK3R3 (phosphoinositide-3-kinase regulatory subunit 3)
- PLGLA (plasminogen like A (pseudogene))
- PLGLB1 (plasminogen like B1)
- PLK2 (polo like kinase 2)
- PNRC1 (proline rich nuclear receptor coactivator 1)
- PRKCD (protein kinase C delta)
- PRR5-ARHGAP8 (PRR5-ARHGAP8 readthrough)
- RAB26 (RAB26, member RAS oncogene family)
- RAB27B (RAB27B, member RAS oncogene family)
- RASD1 (ras related dexamethasone induced 1)
- RBL2 (RB transcriptional corepressor like 2)
- RETREG1 (reticulophagy regulator 1)
- RFX5 (regulatory factor X5)
- RILPL2 (Rab interacting lysosomal protein like 2)
- RND3 (Rho family GTPase 3)
- RNF43 (ring finger protein 43)
- RUNDC3B (RUN domain containing 3B)
- S100A14 (S100 calcium binding protein A14)
- S100A16 (S100 calcium binding protein A16)
- SALL4 (spalt like transcription factor 4)
- SEMA4C (semaphorin 4C)
- SGCG (sarcoglycan gamma)
- SHFL (shiftless antiviral inhibitor of ribosomal frameshifting)
- SLC12A5 (solute carrier family 12 member 5)
- SLC26A11 (solute carrier family 26 member 11)
- ST3GAL5 (ST3 beta-galactoside alpha-2,3-sialyltransferase 5)
- ST8SIA4 (ST8 alpha-N-acetyl-neuraminide alpha-2,8-sialyltransferase 4)
- SYTL2 (synaptotagmin like 2)
- TARP (TCR gamma alternate reading frame protein)
- TCF7L1 (transcription factor 7 like 1)
- TFPI (tissue factor pathway inhibitor)
- THBS3 (thrombospondin 3)
- TMC4 (transmembrane channel like 4)
- TMEM150A (transmembrane protein 150A)
- TNFRSF11B (TNF receptor superfamily member 11b)
- TPK1 (thiamin pyrophosphokinase 1)
- TSC22D3 (TSC22 domain family member 3)
- TSPYL2 (TSPY like 2)
- TXNIP (thioredoxin interacting protein)
- UBE2QL1 (ubiquitin conjugating enzyme E2 QL1)
- UGT1A10 (UDP glucuronosyltransferase family 1 member A10)
- VAT1L (vesicle amine transport 1 like)
- VMP1 (vacuole membrane protein 1)
- VPS37A (VPS37A subunit of ESCRT-I)
- VTCN1 (V-set domain containing T cell activation inhibitor 1)
- YIPF1 (Yip1 domain family member 1)
- YPEL3 (yippee like 3)
- YPEL5 (yippee like 5)
- ZNF750 (zinc finger protein 750)
- ZNF804A (zinc finger protein 804A)

Down-regulated or lower (453):
DSN1, TENT5C, GINS3, CDC7, CPAP, ADRA2A, CCDC138, KIF23, KIF15, METTL4, SMC2, H2AX, CYP24A1, EME1, CTHRC1, SMIM13, NASP, SLC7A5, NEURL1B, ZGRF1, PGLYRP2, POLD1, BMP5, SYTL5, RAPGEFL1,
RFC4, MIS18BP1, LOC100507307, SGO2, NUP155, CDCA8, PARPBP, TUBG1, GPSM2, DEPDC1B, CCN5, RNASEH2A, ARHGAP36, NCAPG2, PCNA, HES6, RAB31, MCM3, SERPINA5, EPR1, IGFBP4, CDCA4, PRSS23, TICRR, BRIP1,
GAS2L3, ARHGEF39, HAUS7, CDC25A, KIF18A, TRIP13, MCM2, CDC20, SERPINA3, PBK, DONSON, HAUS8, PLK1, ABCA12, TUBB, LOC100510377, LOC100133660, KNTC1, WDHD1, SKA3, FOXC1, LOC100128361, BUB1B, PKMYT1, CCDC74A,
NCAPH, IGSF1, FABP5, MYBL2, AURKA, TUBB4B, SACK1D, MELK, HASPIN, SPHK1, CDKN2C, PNP, C1QTNF6, PRTFDC1, CALCR, GEM, POLE, SFN, RFC5, CEP85, DCK, HJURP, CDC45, CCDC77, TMSB15A,
SYNPO2, PCLAF, DNA2, TAF5, RMI1, OLFM1, MND1, BCL2L12, TUBB3, SHCBP1, CHTF18, POGLUT3, OIP5, MYOF, RFC2, MDC1, TEDC2, RDM1, SFR1, FIGNL1, CAP2, SPOCD1, SMC4, TMEM97, TMPO,
C18orf54, C6orf141, CCND1, RUMY4, RERG, SLC26A2, JAK2, SKA1, UBE2S, RAD51, ERCC6L, RECQL4, RMI2, DUSP5, TROAP, SLC25A19, CCNB1, CIP2A, MNS1, TCF19, CENPW, SLC36A4, E2F7, APOBEC3B, DHRS2,
MKI67, RRM1, PGR, AURKB, UNG, CBX5, CDKN3, RAI14, DUT, ZNF367, MYBL1, CKS2, KIF4A, MAD2L1, LRR1, SGK3, KIF22, EMC3-AS1, SLC29A1, ZWINT, CEP55, SOX3, SPIN4, NOS1AP, HIRIP3,
CKAP2L, CENPL, C1orf226, DCLRE1A, RFC3, RFWD3, ACYP1, CENPQ, CHAF1B, RBL1, DOK7, CENPE, NR2C2AP, TUBA1B, MCM5, CXCL12, SKP2, HSD17B6, SMCO4, C5, RAD54L, COL21A1, GGH, ASPM, KIFC1,
CENPU, BORA, KLK11, TOP2A, NPY5R, SLF1, MIR924HG, MGP, BTG3, NUP85, CHEK1, ACOT7, GREB1, IL17RB, CENPH, KNSTRN, HELLS, IMPA2, AUNIP, PPIF, TMPRSS4, POLA2, NUF2, GTSE1, RHNO1,
C5orf34, RIPPLY3, LOC100288693, RIBC2, POLE2, MCM4, CDCA5, SLC39A8, CENPF, STIL, KIF18B, FANCI, RBM24, FIRRM, PRAG1, UBE2C, ESPL1, CCNF, LOC642846, TOPBP1, ORC6, PRIM1, NDC1, ARHGAP11A, TMPO-AS1,
LMNB1, PRC1, MIS18A, CDT1, GPR137C, OVOS2P, CCNA2, TFF1, MSMB, C4orf46, LOC81691, TPX2, CDC6, RAD51AP1, ATAD2, ORC1, XRCC3, KNL1, SGO1, EXO1, TACC3, RAD54B, UBE2T, CKS1B, SIAH2,
ZNF850, SLC68A1, BARD1, POLA1, RBP7, DLGAP5, TMEM164, H4C3, BLM, PIMREG, LOC100506966, GINS4, CDC25C, ANLN, CENPN, SPC25, LINC01016, RRM2, EZH2, C12orf60, ITGB3BP, PMAIP1, EGR3, CTPS1, TREX2,
CENPI, MRTO4, NCAPG, CENPM, USP1, TUBB6, DBF4, CDH26, DHFR, DDX11, CENPO, UBL7-DT, CHRNA5, SAXO6, FAM111B, NUSAP1, FANCA, CDK2, BRI3BP, PSRC1, RET, FANCG, RBBP8, CHAF1A, CDK1,
ZWILCH, PAQR4, GINS1, NCAPD3, DDIAS, LOC100506847, CTSD, SASS6, RPL39L, CEP152, E2F8, CCDC167, GLA, NEK2, TUBB2A, RACGAP1, NPY1R, HYLS1, CENPS, YBX2, MTFP1, SUV39H1, SPAG5, CENPK, TYMS,
TMEM64, PSMC3IP, TMA16, SFXN2, FLJ45482, WDR76, CHEK2, ASF1B, HMMR, PARP2, GMNN, CTNNAL1, CENPA, RAMP3, NUDT1, MASTL, HSPA2, DEPDC1, SUV39H2, GINS2, C9orf40, POLQ, LRP8, KIF11, MTFR2,
SPDL1, CDCA3, PCP4, CEP78, BIRC5, FKBP5, KIF20A, DEPDC1-AS1, MCM6, CIT, NRM, TIPIN, PTTG1, INAVA, TPBG, NEMP1, HAUS1, UHRF1, AGR3, NCAPD2, TIPE1, CDCA2, ACAT2, TK1, ELOVL2,
EXOSC9, TFF3, EP300-AS1, NECAB1, PDZK1, KCNK5, POC1A, PTPRG-AS1, LIG1, DSCC1, FHL1, WFS1, VRK1, KIF14, TUBA4A, CAV1, E2F1, PLK4, LMNB2, TTK, AGR2, FBXO5, CELSR2, PHF19, BRCA1,
SGK1, MREG, DTL, BRCA2, TEX30, VXN, NUP107, NDC80, CCNE2, NEIL3, PKIB, GEN1, CA2, CDCA7, LOC389831, TSPAN5, CEP72, TIAM1, FANCB, FOXM1, FEN1, CKLF, PCOLCE2, KIF2C, MCM7,
RAD18, MCM10, SPC24
